Fenofibrate-215 mg/kg in Corn Oil-Rat-Heart-5d
Rattus norvegicus, Enrichr library DrugMatrix

Set type: genes differentially expressed in rat or human cells and tissues after a compound
Resource: https://ntp.niehs.nih.gov/drugmatrix/

Up-regulated or higher (306):
Abcb10, Abhd2, Acaa1b, Acaa2, Acadl, Acadm, Acads, Acadvl, Acat1, Acox1, Acsl1, Acsl4, Acss2, Acta1, Actn2, Actr10, Adhfe1, Adprhl1, Agpat2, Aifm1, Akt2, Aldh3a2, Aldh6a1, Amfr, Anapc5,
Ankmy2, Anp32e, Aoc3, Aqp7, Arf4, Arf5, Atp1b1, Atp2b1, Atp5f1a, Atp5f1c, Atp5f1d, Atp6v1h, Bag3, Bag6, Baiap2, Bckdhb, Bcr, Bhlhe41, Bpnt1, Brox, Bsg, Btf3, Calm3, Canx, Cavin1,
Cavin3, Ccdc47, Ccl2, Ccni, Ccz1, Cd36, Cd63, Cd74, Cdk19, Cdv3l1, Chchd4, Ciapin1, Cib1, Cidea, Ckm, Clic5, Clk3, Clpx, Clu, Cmbl, Copb2, Cox7a2l, Cox7b, Cox8b, Cpt1b,
Cpt2, Crat, Csrp3, Cyb5b, Cyp2e1, Dcn, Dctn5, Decr1, Dgat1, Dgat2, Dlat, Dlc1, Dnaja2, Dnpep, Dusp2, Dync1i2, Dync1li2, Ece1, Eci3, Eif2s1, Eif3g, Eif5, Emc10, Emc3, Entrep1,
Ephx2, Ezr, Fam162a, Fbl, Fbxo11, Fbxo6, Fbxo9, Fgl2, Fhl1, Fth1, G3bp2, Gadd45a, Gbe1, Gda, Glul, Gmpr, Gpihbp1, Gstp1, Guk1, Hadhb, Hcfc1r1, Herpud1, Higd2a, Hipk2, Hnrnpa1,
Hnrnpk, Hprt1, Hrc, Hsd17b10, Hsf1, Hspb7, Ibsp, Immt, Itga7, Itgb1, Ivd, Jade1, Kank1, Kcna2, Kcnk3, Klf15, Lage3, Lamp1, Larp4b, Ldhal1, Lgals3, Lmcd1, LOC100125365, LOC364802, LOC685548,
LOC690109, Lrg1, Lrrfip2, Lsm5, Ltbp4, Lyplal1, Macrod1, Man2c1, Map2k1, Mapk8ip1, Med25, Memo1, Mfge8, Mfn2, Mgat1, Mlycd, Mrfap1, Mrpl30, Mrps25, Mrps31, Mrps35, Mrps5, Mrps7, Mxd4, Mybpc3,
Mypn, Nap1l4, Napa, Ncln, Ndufb10, Ndufb11, Ndufs7, Ndufv2, Nek9, Nfe2l1, Nfe2l2, Nisch, Nnt, Nol3, Nomo1, Npm1, Nptxr, Nr0b2, Nr1d2, Nudt21, Nudt4, Nudt7, Oxnad1, Parm1, Pdk4,
Pdlim4, Pdlim5, Pdp1, Pdrg1, Pebp1, Penk, Perp, Pfdn5, Pgap6, Phb2, Pik3c2g, Pklr, Plec, Pmpca, Pnpla2, Pole4, Polr2f, Ppfibp1, Prxl2b, Psenen, Psma1, Psma4, Psma5, Psmd12, Psmd3,
Psmd4, Ptp4a3, Ptpa, Puf60, Pxmp4, Rab11b, Rapgef5, Rbm3, Retsat, RGD1564906, Rhot1, Rnasek, Rnf10, Rnf114, Rnps1, Rpl10, Rpl6, Rps10, Rps11, Rps19, Rpsa, Rrp7a, Rtl8a, Rufy1, S100b,
Samm50, Sccpdh, Sdf4, Serbp1, Sesn1, Sf3b2, Slc12a7, Slc25a20, Slc25a4, Slc40a1, Slc4a3, Snrpb, Snw1, Snx33, Snx5, Sod2, Sorbs1, Srsf11, Stat3, Sts, Suclg1, Taldo1, Tbc1d2b, Tcp1, Tcp11l2,
Tfam, Tmem11, Tmem14c, Tmem50b, Tmem82, Tnfrsf12a, Tnni3, Tomm20, Tpt1, Trak2, Trap1, Trim72, Tsc22d1, Tspan3, Txndc12, Txnip, Uba2, Ube2b, Ube2z, Ubqln1, Ugp2, Usp28, Vdac3, Wbp2, Wdr1,
Wdr18, Wsb2, Yaf2, Ybx3, Zeb1, Zfp36l1

Down-regulated or lower (294):
Abra, Acp6, Acta2, Adamtsl4, Adora3, Agrn, Akr1b1, Akt1, Alas1, Alas2, Ap1s2, Apln, Apoo, Araf, Arhgap21, Arid2, Arl8b, Armcx3, Atf3, Atp5mc1, Atp5mc2, Atp5mf, Atp5po, Baat, Babam2,
Banf1, Bmal1, Bola3, Bri3, Btbd1, Btg2, Bzw2, C18h18orf32, Calm2, Cav1, Ccdc80, Ccn2, Ccng1, Cdc42, Cdc5l, Cep85, Cfl1, Chst10, Cited4, Col4a1, Col4a5, Col5a3, Col6a3, Cops4, Copz2,
Coq10a, Cox10, Cox5a, Cox6a2, Cpt1a, Cs, Csde1, Csrp1, Ctla2a, Cycs, Ddx6, Depp1, Dhrs7c, Dkk3, Dmac1, Dsp, Dusp3, Dynll1, Dyrk2, Egln3, Ehd2, Ehd4, Eln, Enc1, Fam111a,
Fblim1, Fermt2, Fh, Fhl2, Fkbp1a, Flna, Fmc1, Fos, G0s2, Galnt2, Gask1b, Gclm, Gdi2, Gja1, Glod5, Golga7, Got2, Gpc1, Gpx3, Hacd1, Hadh, HIAT1, Hikeshi, Hltf, Hopx,
Hrg, Hspb3, Hspb6, Htra3, Idh3g, Igfbp5, Il16, Inha, Irf7, Isca1, Isyna1, Itgb1bp2, Itm2c, Jtb, Kgd4, Khdc4, Klf4, Klf6, Pnp, Kmt2b, Lama4, Lamtor2, Ldb3, Ldha, Ldhb,
Lhfpl6, Lman1, Lmod2, Loxl1, Luc7l2, Maf1, Marcks, Mavs, Mcee, Mdh2, Med1, Mef2a, Mfap5, Micos10, Mlip, Mmp15, Mmp2, Mpc1, Mpst, Mrpl15, Mrpl18, Mrpl28, Mrps23, Myadm, Mylk3,
Ndufaf8, Ndufb5, Ndufb8, Ndufs2, Nedd4, Nedd8, Nfib, Nit2, Nlgn2, Nme2, Nrep, Obscn, Ola1, Pabir1, Pacc1, Pacsin2, Paqr6, Park7, Pcolce, Pdlim3, Pecr, Pfdn1, Pgam1, Pgk1, Pkdcc,
Pkig, Pkp2, Plaat3, Plat, Plcg1, Plekhf1, Pln, Plpp3, Plpp7, Pmp22, Pmvk, Pnrc1, Popdc2, Postn, Ppa1, Ppp1cc, Ppp1r14c, Ppp1r3c, Prdx1, Prdx2, Prkar1a, Prph, Psme1, Pts, Pxdn,
Qki, Rab3a, Rarres2, Rbmx, Rbpms, Rcan2, Rexo2, RGD1561181, Rgs5, Rhoc, Rnase4, Rnpep, Rpl29, Rpl32, Rpl35a, Rpl39, Rps17, Rps3a, Rps8, Rrad, Rtn2, S100a4, Sae1, Schip1, Sdcbp,
Sdhb, Sdhd, Selenof, Selenop, Selenow, Serpinh1, Sert1, Sh3bgr, Slain2, Slc16a1, Slc25a3, Slc35f5, Slc38a2, Slc4a1ap, Smad5, Smim3, Snrpel1, Sparc, Sparcl1, Spink8, Sptbn1, St3gal6, Stmn1, Dst, Tacr1,
Tagln2, Tars2, Tceal9, Tcf4, Tfrc, Tgm2, Tigar, Tle5, Tmcc2, Tmed9, Tmem134, Tmem256, Tmem263, Tmem38a, Tmem50a, Tnfsf12, Tnks2, Tnni3k, Tns1, Tob2, Tpm4, Tppp3, Trim63, Tsc22d4, Tst,
Tuba1b, Tubb5, Txlnb, Txn1, Ucp2, Unc119, Uqcc2, Uqcrc2, Uqcrh, Vegfa, Vim, Wls, Xirp1, Xpo1, Ybx1, Ywhah, Zfand6, Zfp219, Zfp36
